CPC006 RMUGS 6H-dg-041-40.0
Homo sapiens, Enrichr library LINCS L1000 Chem Pert

Set type: genes differentially expressed after treatment with a drug or compound
Resource: https://clue.io/

Up-regulated or higher (36):
DTNA INHBE NPHS2 IRF5 NPDC1 NFIB GNG5 HAVCR1 BBS4 HUNK FOXM1 CAT BAZ2A ATP6V0E1 DDX28 ADRA1A SLC27A3 MARS1 API5 ABCE1 CCL2 IGFBP1 NRIP3 APOOL NRIP2
RGS9 CTAGE1 NPHS1 ADH5 EI24 CPNE6 ZNF10 PRLH C2CD5 OGFRL1 CSGALNACT2

Down-regulated or lower (50):
ACRV1 ADRB3 AFF1 ALDH6A1 ANKRD10 AP1M2 ASCL3 ASGR2 ATG3 BMP2 CCDC33 CCDC40 CLTB CTNNA1 CUL4A CYLD DCP1A DCPS DDR1 DDX19A DUSP1 EGLN2 ENPP1 ERBB2 GABRR2
GAP43 GPAA1 HDC HSD17B12 IL6ST ITGB4 MAGEB2 MISP NPEPL1 NR0B1 PKLR PPP2R5D PSMA7 PSMD2 PTPRCAP PUM2 RAI14 REEP4 RPA1 RPL28 RREB1 SPEN TAOK1 TOP2A XPNPEP2
